Organism: Homo sapiens
Source: Harmonizome dataset CMAP Signatures of Differentially Expressed Genes for Small Molecules
Set type: small molecule perturbation
Association: gene-small molecule associations by differential expression of gene following small molecule perturbation
Measurement: gene expression by microarray

Increased expression (100):
- BCL7B (BAF chromatin remodeling complex subunit BCL7B)
- MACROH2A2 (macroH2A.2 histone)
- TSPYL2 (TSPY like 2)
- TEAD3 (TEA domain transcription factor 3)
- TIMM17A (translocase of inner mitochondrial membrane 17A)
- ARHGEF12 (Rho guanine nucleotide exchange factor 12)
- CD302 (CD302 molecule)
- SHMT1 (serine hydroxymethyltransferase 1)
- PLEKHO2 (pleckstrin homology domain containing O2)
- FCGRT (Fc gamma receptor and transporter)
- FADS2 (fatty acid desaturase 2)
- GAL3ST4 (galactose-3-O-sulfotransferase 4)
- FOXN3 (forkhead box N3)
- PPP1R10 (protein phosphatase 1 regulatory subunit 10)
- UBFD1 (ubiquitin family domain containing 1)
- ACAN (aggrecan)
- AKAP12 (A-kinase anchoring protein 12)
- CD24 (CD24 molecule)
- RANBP3 (RAN binding protein 3)
- ACAA2 (acetyl-CoA acyltransferase 2)
- PTPN18 (protein tyrosine phosphatase non-receptor type 18)
- CD6 (CD6 molecule)
- GFOD2 (Gfo/Idh/MocA-like oxidoreductase domain containing 2)
- AFG2B (AAA ATPase AFG2B)
- PHKG2 (phosphorylase kinase catalytic subunit gamma 2)
- LMAN1 (lectin, mannose binding 1)
- TMED2 (transmembrane p24 trafficking protein 2)
- SEC23B (SEC23 homolog B, COPII component)
- PICALM (phosphatidylinositol binding clathrin assembly protein)
- SRC (SRC proto-oncogene, non-receptor tyrosine kinase)
- GULP1 (GULP PTB domain containing engulfment adaptor 1)
- AP2B1 (adaptor related protein complex 2 subunit beta 1)
- ZNF747 (zinc finger protein 747)
- CSF2 (colony stimulating factor 2)
- CSNK1E (casein kinase 1 epsilon)
- MAP4 (microtubule associated protein 4)
- THADA (THADA armadillo repeat containing)
- ARFRP1 (ARF related protein 1)
- MYL9 (myosin light chain 9)
- GEMIN4 (gem nuclear organelle associated protein 4)
- MICALL1 (MICAL like 1)
- DENND2A (DENN domain containing 2A)
- UBTD1 (ubiquitin domain containing 1)
- TOMM22 (translocase of outer mitochondrial membrane 22)
- QDPR (quinoid dihydropteridine reductase)
- PLXNB2 (plexin B2)
- SOAT1 (sterol O-acyltransferase 1)
- MED6 (mediator complex subunit 6)
- MAP2K2 (mitogen-activated protein kinase kinase 2)
- USO1 (USO1 vesicle transport factor)
- TMEM161A (transmembrane protein 161A)
- NAAA (N-acylethanolamine acid amidase)
- NMD3 (NMD3 ribosome export adaptor)
- TMED7 (transmembrane p24 trafficking protein 7)
- CFLAR (CASP8 and FADD like apoptosis regulator)
- NUDT11 (nudix hydrolase 11)
- GNAQ (G protein subunit alpha q)
- TAF1 (TATA-box binding protein associated factor 1)
- GAS7 (growth arrest specific 7)
- SRD5A1 (steroid 5 alpha-reductase 1)
- INTS7 (integrator complex subunit 7)
- DOCK10 (dedicator of cytokinesis 10)
- TFDP1 (transcription factor Dp-1)
- RNF167 (ring finger protein 167)
- CLIP1 (CAP-Gly domain containing linker protein 1)
- RAB3GAP1 (RAB3 GTPase activating protein catalytic subunit 1)
- GAA (alpha glucosidase)
- ATG12 (autophagy related 12)
- TFPI (tissue factor pathway inhibitor)
- ZNF318 (zinc finger protein 318)
- HOXB13 (homeobox B13)
- BDNF (brain derived neurotrophic factor)
- WDR74 (WD repeat domain 74)
- TRAPPC14 (trafficking protein particle complex subunit 14)
- PPAT (phosphoribosyl pyrophosphate amidotransferase)
- PIM2 (Pim-2 proto-oncogene, serine/threonine kinase)
- ACLY (ATP citrate lyase)
- TCN1 (transcobalamin 1)
- PER1 (period circadian regulator 1)
- HEY1 (hes related family bHLH transcription factor with YRPW motif 1)
- MBNL1 (muscleblind like splicing regulator 1)
- JAG1 (jagged canonical Notch ligand 1)
- NUDT1 (nudix hydrolase 1)
- L1CAM (L1 cell adhesion molecule)
- TTLL4 (tubulin tyrosine ligase like 4)
- PHLDB1 (pleckstrin homology like domain family B member 1)
- PTGDS (prostaglandin D2 synthase)
- CANX (calnexin)
- SUGP1 (SURP and G-patch domain containing 1)
- GDF11 (growth differentiation factor 11)
- WDR48 (WD repeat domain 48)
- FKBP8 (FKBP prolyl isomerase 8)
- CDC27 (cell division cycle 27)
- ENSA (endosulfine alpha)
- HS2ST1 (heparan sulfate 2-O-sulfotransferase 1)
- KLF6 (KLF transcription factor 6)
- NOTCH2 (notch receptor 2)
- RAB27A (RAB27A, member RAS oncogene family)
- SBNO2 (strawberry notch homolog 2)
- KCTD5 (potassium channel tetramerization domain containing 5)

Decreased expression (98):
HSD17B11, ATP11B, APEX2, URGCP, C1orf174, SLC50A1, IRF2BP1, ECHDC2, UFM1, TBP, LONRF3, ZSCAN5A, NR1H3, MED9, DNAJC1, METTL8, RPL23AP32, AATF, SGMS1, FBRS, HOOK2, SH2D2A, FAM50B, RCL1, UCKL1,
SLC10A1, ABHD3, FKBP1B, HERC1, LMTK1, CBR4, LAMA5, PLEKHA1, ZFYVE16, ZNF580, H2AC14, DNMT1, PAK1IP1, MACROD1, GID4, ZCCHC8, HCLS1, TAF15, DYNC1I1, SLC2A9, CCNP, RGP1, TPCN1, ANXA2P3, PIK3C2B,
CDKN1A, GPX2, PPRC1, TAOK1, CIDEC, ZNF189, ETV4, SLC29A3, PTBP2, PARG, CDC73, PIGA, ECSIT, LZTR1, FPGT, CASZ1, JRKL, ZNF552, IRF7, SLTM, FPGS, TFAP4, TSEN2, CLPX, PPCDC,
LMBR1L, CTNNBIP1, NAGPA, STN1, KLHL21, UBP1, GIT1, FJX1, LRRC37A2, DENND1A, CLDN14, XRCC2, MYBBP1A, ACVR2B, TACC3, MNX1, ENTR1, KLC2, SULT1A2, TGFB3, RTL8A, GTPBP6, PRKRIP1

Gene list: aciclovir-1960
